# TFPT

Organism: Homo sapiens
Source: Harmonizome dataset CM4AI KOLF21J CRISPRi Gene Perturbation Atlas
Set type: gene perturbation
Association: gene-gene perturbation associations by differential expression of gene A following perturbation of gene B
Measurement: gene expression by RNA-seq

TCF3 (E2A) fusion partner (in childhood Leukemia).  (NCBI Entrez Gene Database, 29844)

Increased expression (205):
AGAP5, TFPI, PLA1A, KCNIP3, SFXN3, FSHR, ASPA, MCM2, SPMIP10, PDF, GALNT15, GPR149, LENG9, CCL22, TLE6, PTGER2, ZNF835, CBY3, OR2A7, MEP1B, F13A1, KCNJ4, SNORC, CFAP36, SLC10A4,
TGFB3, HSBP1L1, CHRND, SLC5A9, PDE6C, ELF4, UPK3A, PLEKHG7, BLK, DRP2, TAS2R31, USP50, MS4A18, RGS9BP, HORMAD1, KCNJ2, ALOX12, SLC15A5, CSTL1, LRRC56, PRX, TUBB1, CASP4, ITPRID1, MFAP4,
TRIM15, PGAM2, MFAP5, PLIN1, SEZ6, HEATR9, SHCBP1L, TMPRSS11D, DNAI2, SPMIP9, OTOF, AVPR1B, BEND2, TRPC7, PLN, CEACAM5, TBC1D3B, NLRC3, PNMA8B, MYOCOS, AJM1, FAM237A, C17orf114, C1orf202, H4C11,
AKAIN1, CFAP206, CHCT1, DEFB131B, SLC2A5, CYP2C8, TMPRSS7, CYP3A4, TMEM233, IDO2, CD48, PYDC1, STAR, FAM133A, PCDHB10, MYH13, MYOT, PABPC1L2A, IFIT1B, TRIM31, FOXC1, TBX10, ZNF705A, METAP1, DLK2,
GPR85, PCDHA1, FRRS1, NGB, SLC32A1, CALHM2, DRD2, CHSY1, PCDH12, PPP1R14D, KLK11, FBXO47, ANKRD63, ANKRD61, NPIPB15, EBF2, LRRC46, TMEM132D, KCNK4, MRLN, ABLIM3, AQP4, EGR2, ITGA10, ITGB3,
POU4F1, SERPINB3, ESPNL, GBX2, SFTA2, EVI2A, UPK1B, CFI, LDLRAD2, LYPD5, CRYBA4, EPHA2, NUMBL, B4GALNT1, TSPYL6, VAV1, TMEM31, AKR7A3, NLRP14, DES, CYSRT1, ATP1A4, GPR183, CD3E, LRIG2,
TTC36, SPX, BPIFC, HEPN1, ADAM29, RNASEL, TMEM88, LPA, LOXL4, PCDHGA12, FAM81B, FCAR, LPAR5, TMIGD3, ADAM21, APOC4, AMER2, F2, CD68, CLEC5A, MUC20, PRDM12, KCNH3, DMRTC1, EXT1,
ZNF839, RAG2, ARHGEF12, SAR1A, CCDC174, TAC3, RCBTB2, ARK2C, SLC14A2, WSCD2, ZRANB3, CASS4, URB2, C11orf58, EPHA8, LOC102723564, ARFGEF1, AGO1, SAT2, TRAPPC12, STARD9, CTBP1, CD46, PPP1R15A, SLC66A2,
ERCC8, CHD3, DPH5, GFOD1, GPHA2

Decreased expression (128):
- KRT7 (keratin 7)
- NUDT17 (nudix hydrolase 17)
- ZNF211 (zinc finger protein 211)
- DAXX (death domain associated protein)
- GPX7 (glutathione peroxidase 7)
- VIPR2 (vasoactive intestinal peptide receptor 2)
- ECM2 (extracellular matrix protein 2)
- PTPRE (protein tyrosine phosphatase receptor type E)
- DOK6 (docking protein 6)
- DCHS1 (dachsous cadherin-related 1)
- MT1G (metallothionein 1G)
- TNFRSF1B (TNF receptor superfamily member 1B)
- PRSS3 (serine protease 3)
- TP53INP1 (tumor protein p53 inducible nuclear protein 1)
- ADAMTS13 (ADAM metallopeptidase with thrombospondin type 1 motif 13)
- COL8A2 (collagen type VIII alpha 2 chain)
- SLFN5 (schlafen family member 5)
- ELMOD1 (ELMO domain containing 1)
- LAG3 (lymphocyte activating 3)
- A2M (alpha-2-macroglobulin)
- ATP6V1C2 (ATPase H+ transporting V1 subunit C2)
- THEM6 (thioesterase superfamily member 6)
- MAFA (MAF bZIP transcription factor A)
- SH3PXD2B (SH3 and PX domains 2B)
- RDH12 (retinol dehydrogenase 12)
- LMOD1 (leiomodin 1)
- STOM (stomatin)
- MND1 (meiotic nuclear divisions 1)
- NCOA2 (nuclear receptor coactivator 2)
- FGD3 (FYVE, RhoGEF and PH domain containing 3)
- DYNLT1 (dynein light chain Tctex-type 1)
- ACSL1 (acyl-CoA synthetase long chain family member 1)
- ACTL6B (actin like 6B)
- ZNF24 (zinc finger protein 24)
- MCC (MCC regulator of Wnt signaling pathway)
- MON1A (MON1 vesicular trafficking associated A)
- LEMD1 (LEM domain containing 1)
- ACYP1 (acylphosphatase 1)
- ANKRD49 (ankyrin repeat domain 49)
- POMGNT2 (protein O-linked mannose N-acetylglucosaminyltransferase 2 (beta 1,4-))
- AKAP8 (A-kinase anchoring protein 8)
- FRG1 (FSHD region gene 1)
- CCSER1 (coiled-coil serine rich protein 1)
- PRTG (protogenin)
- BCAS2 (BCAS2 pre-mRNA processing factor)
- TTLL2 (tubulin tyrosine ligase like 2)
- CD164L2 (CD164 molecule like 2)
- CXCL1 (C-X-C motif chemokine ligand 1)
- RSPO2 (R-spondin 2)
- SUSD2 (sushi domain containing 2)
- CRIP1 (cysteine rich protein 1)
- HPGD (15-hydroxyprostaglandin dehydrogenase)
- RFPL2 (ret finger protein like 2)
- FAM90A1 (family with sequence similarity 90 member A1)
- FYB2 (FYN binding protein 2)
- OR52E5 (olfactory receptor family 52 subfamily E member 5)
- BARX1 (BARX homeobox 1)
- OVOL1 (ovo like transcriptional repressor 1)
- CDKN2A (cyclin dependent kinase inhibitor 2A)
- SOX7 (SRY-box transcription factor 7)
- ZNF572 (zinc finger protein 572)
- MFSD2A (MFSD2 lysolipid transporter A, lysophospholipid)
- CLDN5 (claudin 5)
- ZFP28 (ZFP28 zinc finger protein)
- PTPRQ (protein tyrosine phosphatase receptor type Q)
- SVEP1 (sushi, von Willebrand factor type A, EGF and pentraxin domain containing 1)
- ANO3 (anoctamin 3)
- SLC6A2 (solute carrier family 6 member 2)
- PI15 (peptidase inhibitor 15)
- ARHGAP30 (Rho GTPase activating protein 30)
- PVALEF (parvalbumin like EF-hand containing)
- CD27 (CD27 molecule)
- CCDC50 (coiled-coil domain containing 50)
- GPRC5A (G protein-coupled receptor class C group 5 member A)
- BASP1 (brain abundant membrane attached signal protein 1)
- KCNJ10 (potassium inwardly rectifying channel subfamily J member 10)
- FADS6 (fatty acid desaturase 6)
- ZNF471 (zinc finger protein 471)
- CEBPA (CCAAT enhancer binding protein alpha)
- C6orf163 (chromosome 6 open reading frame 163)
- ZDHHC11B (zDHHC palmitoyltransferase 11B (putative))
- ZNF547 (zinc finger protein 547)
- HCLS1 (hematopoietic cell-specific Lyn substrate 1)
- SP140L (SP140 like nuclear body protein)
- CCDC183 (coiled-coil domain containing 183)
- RUMY3 (RUMY family member 3)
- SFRP4 (secreted frizzled related protein 4)
- SMIM10 (small integral membrane protein 10)
- DAW1 (dynein assembly factor with WD repeats 1)
- TMEM81 (transmembrane protein 81)
- TMEM184A (transmembrane protein 184A)
- RBP4 (retinol binding protein 4)
- RHOV (ras homolog family member V)
- HAX1 (HCLS1 associated protein X-1)
- CD36 (CD36 molecule (CD36 blood group))
- UPP2 (uridine phosphorylase 2)
- FBXO8 (F-box protein 8)
- MRO (maestro)
- C16orf86 (chromosome 16 open reading frame 86)
- PHYHIPL (phytanoyl-CoA 2-hydroxylase interacting protein like)
- PSD4 (pleckstrin and Sec7 domain containing 4)
- SGCD (sarcoglycan delta)
- MIMS2 (mitochondrial inner membrane structural 2)
- DNMT1 (DNA methyltransferase 1)
- ZC3H4 (zinc finger CCCH-type containing 4)
- LRP2 (LDL receptor related protein 2)
- VSTM2L (V-set and transmembrane domain containing 2 like)
- ERCC6 (ERCC excision repair 6, chromatin remodeling factor)
- ZNF669 (zinc finger protein 669)
- PKM (pyruvate kinase M1/2)
- ZFP41 (ZFP41 zinc finger protein)
- IMMP1L (inner mitochondrial membrane peptidase subunit 1)
- SGCZ (sarcoglycan zeta)
- C7orf25 (chromosome 7 open reading frame 25)
- NCK1 (NCK adaptor protein 1)
- BCAP31 (B cell receptor associated protein 31)
- BLTP2 (bridge-like lipid transfer protein family member 2)
- RASSF4 (Ras association domain family member 4)
- DCAF12 (DDB1 and CUL4 associated factor 12)
- TLCD1 (TLC domain containing 1)
- SLC22A31 (solute carrier family 22 member 31)
- KCNB1 (potassium voltage-gated channel subfamily B member 1)
- TIRAP (TIR domain containing adaptor protein)
- ACP5 (acid phosphatase 5, tartrate resistant)
- COMTD1 (catechol-O-methyltransferase domain containing 1)
- CCDC110 (coiled-coil domain containing 110)
- ASNS (asparagine synthetase (glutamine-hydrolyzing))
- ARMCX6 (armadillo repeat containing X-linked 6)
